# CPC007 VCAP 24H-psh 028-10.0

Organism: Homo sapiens
Source: Enrichr library LINCS L1000 Chem Pert
Set type: genes differentially expressed after treatment with a drug or compound
Resource: https://clue.io/

Up-regulated or higher (10):
ADAMTS7, BABAM2, DHRS2, DNAJC4, DPYD, DUSP3, GAR1, PPP1R15A, PRB1, RFX5

Down-regulated or lower (9):
EPB41L1, KLC2, DPF2, ARHGAP28, PTMA, CAD, TAFAZZIN, AXIN1, CLCNKB
